Gene list: Determine Stat5 Stat5Diec Performed GSE112607 1
Species: Mus musculus
Database: Enrichr library RNAseq Automatic GEO Signatures Mouse
Study: GSE112607
Set type: genes differentially expressed between conditions of a GEO RNA-seq study

Up-regulated or higher (250):
Abca1, Acod1, Adam19, Adamts5, Adcy7, Adgrd1, Adgre1, Adgre4, Adgre5, Adgrf1, Aebp1, AI467606, Arg1, Arhgap30, Arhgap45, Arhgdib, Arl4c, Atp2b4, Axl, BC064078, Bcl2a1b, Bend5, Bgn, Bin2, C1qc,
C1ra, C1s1, C3, C3ar1, C4b, C5ar1, Camsap2, Cav1, Cblb, Ccl7, Ccr2, Cd200r1, Cd300lb, Cd33, Cd34, Cd53, Cd80, Cd8a, Cd93, Cd96, Cdh11, Cdk15, Cfh, Cfp, Chsy1,
Ciita, Clec12a, Clec4d, Clec4e, Clec5a, Clec7a, Clu, Col1a1, Col1a2, Col3a1, Col5a2, Col6a1, Col6a3, Col6a5, Colec12, Coro1a, Csf1, Csf1r, Csf2rb, Csf3r, Ctsw, Cx3cr1, Cxcl2, Cxcr4, Cybb,
Cyfip2, Cyth4, Dcn, Dennd4a, Dock8, Egr2, Lbp, Emb, Emilin2, Enpp2, Esr1, Ets1, F10, F13a1, F2r, Fbln2, Fbn1, Fcer1g, Fcgr2b, Fcgr3, Fli1, Fmnl1, Fn1, Fndc1, Fpr2,
Fry, Fxyd5, Gbp2, Gbp5, Gbp7, Gbp9, Gfpt2, Gimap4, GM14548, Gm17132, GM42742, Gm44958, Gpnmb, Gpr68, Gprc5b, Grb10, Gsap, Gvin4, Gzmb, H2-Q7, Hcar2, Heg1, Hip1, Hp, Hspa12a,
Ifi203, Igf1, Ikzf1, Ikzf3, Il10ra, Il16, Il1b, IL1F9, Il21r, Il2rb, Il4i1, Irf4, Itga4, Itgae, Itgal, Itgam, Itgax, Itgb2, Itgb7, Itm2a, Klra3, Laptm5, Lck, Lcn2, Lcp2,
Lgals1, Lilra6, Lilrb4a, Lilrb4b, Lnpep, Loxl2, Lrrn4, Lsp1, Ltbp1, Lyst, Lyz2, Map1b, Map4k1, Mapda, Marco, Mme, Mmp2, Mmp9, Mpeg1, Mrc1, Msn, Msr1, Mturn, Mxra8, Myo1f,
Myo1g, Ncf1, Nckap1l, Nid1, Olr1, P2ry10, Padi4, Palm, Pdgfra, Pfkfb3, Pid1, Pik3cd, Pira2, Pirb, Pitpnc1, Pkhd1l1, Pla2g7, Plcb1, Plek, Plpp1, Pltp, Prg4, Prkcb, Prkch, Procr,
Ptprc, Rasal3, Rasgrp1, Rassf5, Rcsd1, Rdx, Rftn1, Rgl1, RP24-560O24.2, S100a4, S100a8, Samsn1, Cd36, Sdc3, Sell, Selplg, Sema4d, Sla, Serpina3n, Serpinb6b, Serping1, Spp1, Sh2d2a, Slc11a1, Slc15a3,
Slc2a3, Slc7a2, Lat2, Slfn5, Sparc, Spi1, Srgn, St8sia4, Stab1, Steap4, Stx11, Tbc1d2b, Thbd, Timp3, Tlr13, Tm6sf1, Tnxb, Lcp1, Trem2, Tspan32, Vcam1, Vim, Vsir, Was, Zeb2

Down-regulated or lower (248):
1700088E04Rik, A430033K04Rik, A930033H14Rik, Acsm3, Adgrg6, Agpat2, Ahcy, Ak6, Akip1, Alg8, Anapc13, Ang, Aopep, Ap2m1-ps, Arl2bp, Arl3, AY358078, Bola3, Camta1, Ccdc120, Ccdc34, Cd200r3, Cdkn3, Cdx1, Cgref1,
Chrac1, Chrm3, Chtf18, Churc1, Clcc1, Cnbd2, Cox5b, Cox7a1, Csta2, Ctxnd1, Cutc, Cyb561, Cyp11a1, Cyp4b1, Dctpp1, Ddx18, Dhodh, Dnah8, Dpm3, Dpy30, Dscc1, Dus1l, Elac2, Elp3, Elp5,
Emg1, Erln, Etv4, Fam185a, Fancl, Fau, Fcf1, Fdx2, Fer1l4, Fgfr4, Fndc10, Foxo6, Fuom, G430049J08Rik, Gemin7, Gm10039, Gm10051, Gm10108, Gm10177, Gm10275, Gm10384, Gm10557, Gm11539, Gm11847, Gm12696,
Gm14117, Gm14226, Gm14584, Gm15427, Gm20518, Gm20657, Gm20683, GM20721, Gm20939, Gm21983, GM21987, Gm28308, Gm29718, Gm37240, Gm42421, Gm42814, Gm45234, Gm6525, Gm7666, Gm8022, Gm9027, Gm9299, GM9747, Gpx2, Guca2b,
H2ac19, H2ac23, Hacd1, Hagh, Hdac1-ps, Hdgf, Hfm1, Hint2, HIST1H2AP, Hmgxb3, Hunk, Hyal1, Hyal2, Idua, Ifrd2, Igsf23, Kcne3, Kcnq1, Kif18b, Klhl41, Kpna2, Krtcap2, Letmd1, Lig1, Limch1,
Lrat, Lsg1, Lyplal1, Lyrm9, Map2k2, Mex3a, Mfsd6l, Mlxipl, Mpdz, Mrpl2, Mrpl36, Mrpl45, Mrpl49, Mrps15, Mrps24, Mrps27, Mtfp1, Naa10, Naa12, Naaladl1, Ndufa11, Ndufaf6, Ndufb4c, Nipsnap1, Nol12,
Nop10, Nptx2, Odc1, Opa3, Pacsin3, Paqr3, Pctp, Pdcd5, Pebp1, Pibf1, Pidd1, Pipox, Pir, Pla2g2c, Plac9, Plekhh3, Plekhj1, Pomt1, Pop5, Pou2af3, Ppcs, Ppdpf, Ppil3, Prdx4, Prmt5,
Prob1, Psenen, Rab35, Rab5if, Rangrf, Retsat, Rhbdd2, Rpgrip1, Rpl12, Rpl21, Rpl23a, Rpl28, Rpl28-ps1, Rpl30-ps9, Rpl39, Rpl5-ps2, Rps11, Rps19-ps7, Rps2, Rps21, Rps29, Rsph3b, Rtkn2, Sac3d1, Sap18,
Sar1a, Scfd2, Aig1, Shkbp1, Slc1a4, Slc29a2, Sat2, Slc6a4, Smarce1, Smn1, Smyd2, Snu13, Spc24, Spsb4, Srrd, Ss18l2, Stat5a, Stat5b, Stmn1, Tcf19, Tedc1, Tekt5, Tenm4, Thap4, Thoc7,
Thyn1, Timm44, Tln2, Tmem107, Tmem205, Tmem254, Tmt1a3, Tnfaip8l1, Trp53, Twnk, Txnl4a, Ung, Uqcc3, Uqcr10, Uqcr11, Uqcrh, Wdr73, Ybx3, Zfand2b, Zfp59, Zfp593, Zfp764, Zranb3
